Experiment: NFE2L2 KO MOUSE GSE18344 CREEDSID GENE 960 UP
Species: Mus musculus (genes given as human orthologs)
Database: ChEA3 benchmark signatures
Content: genes that go up after a single transcription factor is knocked out, knocked down or overexpressed (GEO study)

Genes (223):
ACTA1 ACTN3 ADA ADAM8 ADAMTS15 ADI1 AGR2 ALOX12B AMHR2 ANXA9 APOB AQP4 AREG ARHGEF37 ASB5 ASPG ASPRV1 ATP2A1 BANK1 BEX1 BEX2 BLK BLNK BTG2 CALHM6
CALML3 CAPNS2 CASQ1 CCDC122 CCL17 CCL22 CCL8 CCNB1IP1 CD14 CD19 CD300LG CD79A CDSN CERS3 CH25H CIB1 CIDEA CLK4 CLU CNFN COL17A1 CRABP2 CRCT1 CRISP1 CST8
CTPS1 CTXN3 CXCL1 CXCL14 CXCL5 CXCR5 CYSRT1 DCAF17 DDX59 DEFB104A DMKN DNM3OS DSTN DYRK3 EDEM3 EGLN3 EGR1 EHD4 EPPK1 ESM1 EVPL EXD1 FAM107A FAM25C FBP1
FBP2 FGL2 FHDC1 FOS GALNT15 GDF10 GFPT2 GOLM2 GPATCH4 GPC3 GPR171 GPR18 GPR68 GRIN2C H19 HAS1 HMCN1 HPX HRNR HSD17B2 HSPA1A HSPA1B IER5 IGHG1 IGHG3
IGHM IL1R2 IL36A IRAG2 ISG15 ITGA6 ITGB1BP2 ITGBL1 JCHAIN JUNB KLK10 KLK11 KPRP KRT13 KRT15 KRT32 KRT4 KRT5 KRT78 KRTDAP LAMA1 LCE1B LCE1C LCE1D LCE3A
LCE3B LCE3C LGALS7 LGI4 LILRB4 LMCD1 LORICRIN LTF LY6D LYPD3 LYPD5 MAFF MAPK7 MAX MBD1 MCOLN2 METAP1D MILR1 MMACHC MS4A1 MSS51 MT2A MT4 MUC5B MYBPC1
MYBPC2 MYBPC3 MYH1 MYH8 MYL11 MYL3 MYO1F MYOM1 MYOM2 MYOT MYPN MZB1 NDEL1 NEB NFIL3 NOCT NPPA NRAP ORM2 PDK4 PINLYP PKP1 PLA1A PLCXD2 PLCXD3
POLR3G POU2AF1 PPP1R3D PPRC1 PRG4 PSAPL1 PVALB RBM45 RBMXL2 RGS1 RPL3L RSAD2 SBSN SCGB3A1 SERPINB11 SERPINB12 SERPINE1 SLC10A6 SLC47A1 SMG7 SMTNL1 SPHK1 SPIB SPINK5 SPRR1A
SPRR1B SPRR3 SRC SYNPO2L TGM1 TGM3 THBS1 THEM5 TIMP1 TLR1 TMEM40 TNFRSF13C TNNC2 TNNI1 TNNI2 TNNT3 TRIM5 UCP1 UNC5C VPS52 XPR1 ZBED6 ZMYND15
